# E2F1

Organism: Homo sapiens
Source: Enrichr library LINCS L1000 CRISPR KO Consensus Sigs
Set type: genes differentially expressed after knockdown, knockout, mutation or overexpression of the named gene
Resource: https://maayanlab.cloud/sigcom-lincs/#/Download

Up-regulated or higher (247):
ABCA8, ABHD2, ACOX2, ADH1B, ADRB2, AGR2, AGTPBP1, AKAP7, ALDH1A1, ALDH2, ALDH3A1, AMACR, APLP2, APOD, ARHGAP6, ARHGDIB, ARHGEF40, ATP1A2, ATP8B1, BARD1, BPIFA1, C1R, C4BPA, CACNA2D2, CALCA,
CAPN6, CCP110, CCR1, CD163, CD3D, CD3E, CD4, CD8A, CDCA4, CEACAM5, CES1, CFD, CHGB, CHP1, CHRDL1, COL4A5, COL4A6, CPB1, CPS1, CRABP1, CST3, CUX2, CXCL12, CXCL5, CYP1A2,
CYP1B1, DACH1, DCLK1, DEFA5, DEGS1, DES, DHCR24, DIXDC1, DLG5, DMBT1, DPT, DPYSL2, DSTN, EFEMP2, EFHD2, ELN, ENO2, EOGT, EPB41L3, FA2H, FASN, FAXDC2, FBLN1, FBXW12, FGFR1,
FGL1, FRS2, FSTL1, FXYD6, FYB1, FZD10, GAS1, GNA14, GOLGA8H, GPNMB, GPX2, HAUS2, HCLS1, HERC6, HLA-C, HLA-DQA1, HMGB3, HMGCS1, HSD11B1, IFI6, IFITM1, IFT74, IGF1, IGFBP2, IGFBP6,
IKBKE, IKZF1, IL32, IRS1, ITGA7, JPT1, KBTBD11, KCND3, KCNMB1, KRT19, LAMA2, LBH, LCK, LGALS3BP, LMNB2, LPAR1, LPCAT1, LRP4, LSM5, LTF, LYN, LYZ, MAN1C1, MANSC1, MAOA,
MARCKSL1, MB, MBOAT7, MFAP4, MGP, MINDY1, MKNK2, MLPH, MMP1, MOXD1, MRPL23, MSMB, MX1, MYBPC1, MYH11, MZT2A, NAIP, NANOG, NCAM1, NFASC, NFIB, NKG7, NOTCH2NLA, NPY1R, NR2F1,
NR2F2, NTS, NUSAP1, OAS1, OLFM1, OPHN1, PACSIN3, PAMR1, PBX1, PCLAF, PCNA, PCP4, PCSK1, PDE4D, PDGFRL, PEG3, PFKFB3, PFN1, PGC, PGD, PIP, PLA2G2A, PLIN3, PLN, PON3,
PRKAR2B, PRKCB, PRKDC, PRR11, PSRC1, PTGIS, PTHLH, PTP4A2, PTPRN2, PYROXD1, RAB11FIP2, RBM26, RBM3, RBP1, REG1A, RET, RPS17, RPS4Y1, RRM1, RTN3, RUFY2, S100A11, SACS, SALL2, SCD,
SCG5, SDC2, SELENBP1, SELENOP, SERPINA3, SERPINF1, SETBP1, SFTPA2, SFTPC, SFTPD, SH3BGRL, SKP2, SLC24A3, SLC5A6, SPON2, SRPX, TAGLN, TCF7, TCN1, TESC, TF, TFF1, TFF3, TFPI2, TGFBR3,
THBS4, THYN1, TIMM17B, TKT, TLR4, TMEM123, TNC, TNFSF13, TOX3, TRIM14, TRIM22, TSPAN8, TUBA1A, TXNDC9, TYROBP, VAMP1, VAV3, WDTC1, ZBTB20, ZMAT4, ZNF160, ZNF721

Down-regulated or lower (239):
ABCG1 ABHD4 ADIRF AKAP9 AKR1C3 ALG8 AMDHD2 AMOTL2 ANGPT2 ANKRD12 ANTXR1 AQP1 AQP3 ARG1 ARHGEF3 ARNT2 ATF3 ATP6V1A ATP6V1B1 ATP6V1C1 ATP6V1E1 BAG6 BAMBI BBOX1 BTG1
BTG3 CA2 CANX CAP2 CAV2 CCDC6 CCNE1 CCNG2 CD200 CD34 CD44 CD55 CD59 CD69 CD83 CDC45 CIAO3 CLCN3 CLDN10 CLDND1 CLEC2B CLIC5 CLTB CNBP COCH
COG2 COL11A1 COL5A1 COMMD3 COMP CPE CREB3L2 CRISP3 CSF1 CSNK2B CSRP2 CTSA CTSV CX3CL1 CXCL10 CXCL2 DAD1 DAXX DDIT3 DNAJA1 DNAJA3 DNAJB9 DNAJC15 EAPP EBAG9
EFNB2 EGR1 EMP1 ESM1 EZR F2RL1 FABP4 FEZ2 FGFR3 FKBP4 FMO1 FOXN3 FZD6 GABARAPL2 GADD45A GANAB GATM GLO1 GLS GRAMD2B GRB7 GRIA2 GUCY1A1 GUCY1B1 HAPLN1
HERPUD1 HILPDA HLA-DRB1 HMGCS2 HOXB7 HOXD3 IARS2 IER2 IL1B IRF1 ITGA6 ITM2C KCNN4 KDM5B KIFAP3 KLF4 KLHL24 KLK10 KLK11 KLK5 KLK6 KLK7 KLK8 KRT14 KRT16
KRT17 KRT5 KRT6A KRT6B KRT81 KYNU L1CAM LAPTM4B LEPROT LGALS3 LMBRD1 LMO4 LOX LPL LRRC1 LRRC17 LYPD1 MAGEH1 MAP1LC3B MAPK1 MAT2B MECOM MEF2A MEF2C MET
MICA MMP11 MPPED2 MUC16 MXI1 NMD3 NPR3 NRAS NT5E OPN3 ORC1 OXR1 OXSM PCK1 PEA15 PEG10 PFKP PI3 PI4KA PIK3CA PKP2 PLXNA2 PMAIP1 PPP1R15A PPP3CA
PRAME PRSS21 PTP4A1 RAPGEF4 RASGRP1 RC3H2 RCAN1 RCHY1 RELB RGCC RHCG S100A2 S100A7 SAR1B SCFD1 SCGB1D2 SCGB2A1 SCN3A SCRG1 SERPINB2 SGCE SHC1 SLC25A46 SLC2A1 SLC2A5
SLC38A1 SLC39A14 SLCO4A1 SLPI SNX13 SORT1 SOX9 SPRR1B ST6GAL1 STAP1 STC2 STOM SYCP2 TDP2 TFRC TGFB1 TGM1 TICAM1 TIMP3 TM4SF1 TMEM106B TNFRSF12A TNFSF4 TNS3 TOM1L1
TPM4 TPP1 TSPAN7 TUBB2A UCKL1 VAMP7 VCAM1 VTCN1 WDR26 XK YME1L1 YTHDF1 ZNF165 ZNF395
